Set: EFL1
Species: Homo sapiens
Database: Enrichr library LINCS L1000 CRISPR KO Consensus Sigs
Set type: genes differentially expressed after knockdown, knockout, mutation or overexpression of the named gene
Resource: https://maayanlab.cloud/sigcom-lincs/#/Download

Up-regulated or higher (242):
ZBTB18, DIRAS3, MYH8, RLN1, TTN, TSPO, TMEM255A, TIMM13, SLITRK3, SYBU, MYL12A, FCGBP, GPNMB, ALOX15B, MX1, BID, TMOD1, OPHN1, MT1M, RPS4Y1, TMSB15A, PADI2, KIF1A, ADGRG2, IFI6,
MAOA, HERC6, ELOVL5, IER5, OAS2, LY86, DCK, BARD1, BANK1, ERP29, MT3, EFNB2, ZFP36L1, GPR88, MYOZ2, TIPRL, NR1D2, CGRRF1, TMEM123, MEF2C, SMYD3, LY96, RGS13, RUBCNL, NNMT,
TSPAN8, SELENOW, MANSC1, MYL1, MAPKAPK5, AQP4, PNMA2, SSNA1, OAS1, IL13RA2, FLNC, BAD, FBXO11, NECTIN3, TSPAN12, AK1, HPGD, XAF1, UQCR11, CSRP3, GNMT, MBP, CANT1, HERC5, PARP8,
CXCL8, RBX1, BCHE, CAMKK2, RNPS1, COMT, LRIG1, CNPY3, CD320, MOXD1, GATA6, IRX5, MRPS16, ABCC3, TDO2, TWIST1, ZFPM2, FPGS, PLGRKT, TCL1A, HDAC9, CR2, ZNF593, LAMP5, IKZF1,
NPY, MYBPC1, FLG, WT1, EDF1, MLPH, LMO3, POLR2L, SETMAR, IGFBP1, TBC1D4, SLC1A1, NKX2-1, PIBF1, PRKD3, ECM1, TNNI2, MT1E, APOC1, ISG15, FAM107A, SRPX, LAT2, NTHL1, ABCC4,
ZBTB16, SPON2, APOD, VPREB1, IFI44L, TFPT, CLIC1, PSMB8, PPP1R14B, TSPAN4, NAV3, MDK, MLF1, LGALS4, DPM3, LGR5, CYBC1, RRAS2, MYBPC2, PPIE, KLHL41, DTYMK, FRS2, STAP2, F2RL1,
SYT17, MYL5, EGR3, KCNN2, CRCP, DES, DOK5, ACTL6A, RAG1, POLR3K, HAS2, CLEC2B, P4HA1, TMEM87A, CKM, SPAG16, TFAM, CD81, SLN, DLK1, PRUNE2, SGCE, RBP1, MAP3K7CL, TIMM22,
CHP1, PEG10, IFI44, MYH3, ARHGAP29, NT5E, MARCKSL1, TUBB4B, CD52, CD22, YEATS4, NRN1, CLGN, TNNC2, PENK, OGFRL1, TMEM14B, IFIT1, ENC1, ATP5ME, EIF1AY, PFKM, HMGCS1, BANF1, RNASE1,
HOPX, DDX60, HSPB8, SAC3D1, ACSL5, BAG2, MB, MRPL12, MRPL23, HAL, UGT2B17, CX3CR1, TYRP1, RAMP1, SUV39H1, SMPX, NUPR1, TNNI1, CTSH, PPP1R7, RPL36, PTN, AGR2, AZGP1, CCL20,
MYBPH, BST2, TNNC1, LRRC17, UQCR10, TMEM106C, BCL7B, GNG11, CCN1, SCGB1A1, IFI27, OSBPL3, MCUB, FAM111A, TPM3, RFTN1, EFHD2

Down-regulated or lower (246):
A1CF, A2M, ABCC1, ABHD4, ACKR3, ACTN1, ADA2, ADARB1, ADM, AGL, AGTR1, AHSP, AKR1C1, AKR1C2, AKR1C3, ALAD, ALAS2, ALDH18A1, ALDH5A1, AQP3, ARFGEF1, ARFGEF2, ARMCX3, ARNT2, ATP10D,
ATXN1, BAMBI, BHMT2, BICC1, BPTF, C5AR1, CA2, CA4, CANX, CARMIL1, CASP10, CAST, CD40, CD93, CDA, CDS2, CEACAM1, CEACAM5, CEACAM6, CELSR1, CHD4, CHD9, CHGB, CHST15, CLMN,
COBLL1, COG7, COL4A2, COL4A5, COL5A1, COL9A3, CORO1C, COXFA4L2, CPA3, CPD, CPE, CPT1A, CREB3L2, CRISP3, CRTC3, CRYBG1, CSTA, CTIF, CUX1, CXCL10, CXCL12, CXCL9, CYFIP2, DACT1, DEFA4,
DEFB1, DENND1B, DIAPH1, DMXL2, DNAJB9, DNAJC12, DPP8, DST, DVL3, ECPAS, EEF1A2, EIF2S3, EIF4B, EIF5A, ELANE, EPB41L1, FABP4, FAF2, FCN1, FGFBP1, FLNA, FLT1, FNBP1, FNDC3B, FOXN3,
FRY, FRZB, FXYD2, FYB1, GABRE, GATM, GNAS, GNPTAB, GPATCH8, GPI, HBB, HBD, HELZ, HK2, HSD11B2, HSP90AB1, HSPA6, HYOU1, IARS2, ID4, INHBA, INSR, ITGA6, ITPRID2, ITSN1,
IVNS1ABP, JAG1, JAM3, JARID2, JCAD, JCHAIN, KLHL3, KRT17, KRT18, KRT6A, KRT6B, KYNU, L1CAM, LITAF, LTF, LXN, MAP7, MAT2A, MCAM, MCOLN1, MED13, MGLL, MINPP1, MMP12, MNDA,
MPHOSPH8, MPO, MUC5B, NCF2, NCOA2, NDRG1, NID1, NQO2, NR2F2, NTS, OAT, OLFM4, OSBPL10, PALLD, PCBP2, PCNA, PCSK6, PDE4A, PDE8A, PDGFRB, PDZK1IP1, PELI2, PERP, PGAM1, PGD,
PHACTR2, PHF20L1, PHLDA1, PIP4K2C, PJA2, PLCB1, PLEK, PLIN2, PRKACB, PTCH1, PTP4A1, RAB4A, RARRES1, RBP4, RNF10, S100P, SEL1L, SERINC5, SERPINA1, SERPINB5, SIRPA, SLAMF7, SLC16A1, SLC1A4, SLC22A4,
SLC22A5, SLC25A46, SLC2A1, SLC31A2, SLC33A1, SLC39A6, SLC4A1, SLC6A8, SLC7A6, SLCO3A1, SLCO4A1, SORBS1, SOWAHC, SPR, SRC, STC2, STK10, STK38, STOM, SULF1, SYNPO, TACC1, TACSTD2, TAL1, TBX2,
TCN1, TENT5C, TFF1, TGM2, TIMP3, TLE4, TLK2, TLR4, TMT1A, TNS1, TPBG, TRAM1, TRH, TRIM29, UBE2J1, UBR5, UBXN7, UPF3B, VDAC1, WFDC1, WIPI1
